CPC008 HEPG2 6H-BRD-K19410523-10.0
Homo sapiens, Enrichr library LINCS L1000 Chem Pert

Set type: genes differentially expressed after treatment with a drug or compound
Resource: https://clue.io/

Up-regulated or higher (43):
ABCD3, ACTB, ADAM17, APOO, ARL6IP1, ATP2B1, AURKAIP1, B4GALT4, BAHCC1, BATF, BFSP1, C11orf71, CD2AP, CDC40, CDH3, CHRDL1, CLCN7, CLPX, CYP4F11, DDX60, DHX38, DMPK, DOK4, DSG2, ECD,
ELAVL1, EP400, EPHX2, GMNN, GOLPH3, GYG2, H2BC21, MOG, NAXD, NUSAP1, PDE4DIP, PODNL1, RADX, RHOV, RMC1, SLC5A6, STK10, TNFRSF4

Down-regulated or lower (49):
- ABHD2 (abhydrolase domain containing 2, acylglycerol lipase)
- ADAR (adenosine deaminase RNA specific)
- AKT3 (AKT serine/threonine kinase 3)
- ANAPC5 (anaphase promoting complex subunit 5)
- AP3S2 (adaptor related protein complex 3 subunit sigma 2)
- APMAP (adipocyte plasma membrane associated protein)
- BTBD7 (BTB domain containing 7)
- BTF3P11 (basic transcription factor 3 pseudogene 11)
- BTN3A1 (butyrophilin subfamily 3 member A1)
- CAMSAP2 (calmodulin regulated spectrin associated protein family member 2)
- CCHCR1 (coiled-coil alpha-helical rod protein 1)
- CD7 (CD7 molecule)
- CDC14B (cell division cycle 14B)
- CDC45 (cell division cycle 45)
- CHCHD7 (coiled-coil-helix-coiled-coil-helix domain containing 7)
- COMT (catechol-O-methyltransferase)
- CREG1 (cellular repressor of E1A stimulated genes 1)
- CRLF1 (cytokine receptor like factor 1)
- DPY19L2P2 (DPY19L2 pseudogene 2)
- EFCAB11 (EF-hand calcium binding domain 11)
- ENPP1 (ectonucleotide pyrophosphatase/phosphodiesterase 1)
- EPAS1 (endothelial PAS domain protein 1)
- EYA2 (EYA transcriptional coactivator and phosphatase 2)
- FAP (fibroblast activation protein alpha)
- HLA-DRA (major histocompatibility complex, class II, DR alpha)
- HTR3A (5-hydroxytryptamine receptor 3A)
- IGFBP1 (insulin like growth factor binding protein 1)
- IGFBP2 (insulin like growth factor binding protein 2)
- INPP5D (inositol polyphosphate-5-phosphatase D)
- ITGB5 (integrin subunit beta 5)
- KLHDC8A (kelch domain containing 8A)
- MTCL1 (microtubule crosslinking factor 1)
- MTHFD2 (methylenetetrahydrofolate dehydrogenase (NADP+ dependent) 2, methenyltetrahydrofolate cyclohydrolase)
- NAV2 (neuron navigator 2)
- OXA1L (OXA1L mitochondrial inner membrane insertase)
- PGM5 (phosphoglucomutase 5)
- QKI (QKI, KH domain containing RNA binding)
- RFC2 (replication factor C subunit 2)
- TMEM230 (transmembrane protein 230)
- TRIB1 (tribbles pseudokinase 1)
- UBR5 (ubiquitin protein ligase E3 component n-recognin 5)
- WASHC4 (WASH complex subunit 4)
- XK (X-linked Kx blood group antigen, Kell and VPS13A binding protein)
- ZNF783 (zinc finger protein 783)
- ZNF79 (zinc finger protein 79)
- ZNF862 (zinc finger protein 862)
- ZNHIT2 (zinc finger HIT-type containing 2)
- ZNHIT3 (zinc finger HIT-type containing 3)
- ZNHIT6 (zinc finger HIT-type containing 6)
